Organism: Homo sapiens
Source: Harmonizome dataset LINCS L1000 CMAP Signatures of Differentially Expressed Genes for Small Molecules
Set type: small molecule perturbation
Association: gene-small molecule associations by differential expression of gene following small molecule perturbation
Measurement: gene expression by L1000 assay

Increased expression (41):
- 1060P11.3
- ADD3 (adducin 3)
- AFP (alpha fetoprotein)
- ALDH1A1 (aldehyde dehydrogenase 1 family member A1)
- APOA2 (apolipoprotein A2)
- APOE (apolipoprotein E)
- ATP1B3 (ATPase Na+/K+ transporting subunit beta 3)
- BAMBI (BMP and activin membrane bound inhibitor)
- CDH3 (cadherin 3)
- CPB1 (carboxypeptidase B1)
- CXCL12 (C-X-C motif chemokine ligand 12)
- DLK1 (delta like non-canonical Notch ligand 1)
- DNAJC12 (DnaJ heat shock protein family (Hsp40) member C12)
- ESR1 (estrogen receptor 1)
- FBLN1 (fibulin 1)
- GATM (glycine amidinotransferase)
- GLUL (glutamate-ammonia ligase)
- GPNMB (glycoprotein nmb)
- H1-2 (H1.2 linker histone, cluster member)
- HLA-DQA1 (major histocompatibility complex, class II, DQ alpha 1)
- HSPB8 (heat shock protein family B (small) member 8)
- IGFBP5 (insulin like growth factor binding protein 5)
- IGKC (immunoglobulin kappa constant)
- IGKV1-5 (immunoglobulin kappa variable 1-5)
- IGKV4-1 (immunoglobulin kappa variable 4-1)
- LEF1 (lymphoid enhancer binding factor 1)
- MARCKSL1 (MARCKS like 1)
- MEIS1 (Meis homeobox 1)
- MEIS2 (Meis homeobox 2)
- MPP1 (MAGUK p55 scaffold protein 1)
- MUC16 (mucin 16, cell surface associated)
- PCOLCE (procollagen C-endopeptidase enhancer)
- PEX11A (peroxisomal biogenesis factor 11 alpha)
- RBPMS (RNA binding protein, mRNA processing factor)
- SERPINA1 (serpin family A member 1)
- SERPINI1 (serpin family I member 1)
- SLC2A3 (solute carrier family 2 member 3)
- SPOCK1 (SPARC (osteonectin), cwcv and kazal like domains proteoglycan 1)
- TCF4 (transcription factor 4)
- TFPI2 (tissue factor pathway inhibitor 2)
- TGIF1 (TGFB induced factor homeobox 1)

Decreased expression (55):
MYC ETV1 ALCAM TUBB2A ZNF91 FOXC1 STX1A DUSP4 CCND1 FABP7 RGCC MAP4K4 LMO4 CREB1 PROM1 HPGD PHLDA1 RSL1D1 PTX3 PTGER4 EPHA2 PHLDA2 ADO NRCAM NAV3
DUSP6 MYBPC1 TNIP1 PLAC8 ENC1 PTPN12 FOSL1 AMIGO2 MAFF HOPX GLS ARG1 CHRDL1 CALCA VCAN IER3 TGM2 MYBL1 FABP4 SOWAHC BCHE FBP1 GPM6B ABHD2 CHN1
KRT7 LIF RBMS1 SYNM ADRB2

Gene set: BRD-K37687095_AZD-8330_MDAMB231_3_h_0.37_um
